Silenced gene: ZNF726
Species: Homo sapiens
Database: CM4AI KOLF21J CRISPRi Gene Perturbation Atlas, Harmonizome

Up-regulated genes (262):
PWP1 EPPIN SLC51B PLA2G2C FZD1 HHIPL2 NXPE2 HPX CDC73 DESI1 GUCY2D GPAA1 CDK9 BUB1 THSD8 NAPSA EVI2A FCN3 CHI3L2 ERH ADAT3 TGFBR2 DPH3 ISLR CCT6A
FGD6 ANKRD55 GPR83 TMEM91 ONECUT1 ACVR2B SERPINC1 FUS PPBP SLC2A7 IRX5 TBC1D28 KLK15 ESAM HES5 EMCN ASCL5 KASH5 SUN3 SH2D6 TPSD1 H3-5 HTRA4 KIF12 AGR3
TDRD6 PCDHB11 RPL34 NLRP11 OR2A5 PTPRH TRIM24 CIITA MYO7B PCDHAC2 COXFA4L2 STYXL2 UBAP2L LAMP3 NACA HSD17B3 PRPH SELPLG CYP39A1 TAS2R31 DUSP8 NRSN2 TTK ALDH3B2 TRIM41
IFNK UGDH TGM1 KISS1 SLC26A9 MS4A15 NKIRAS2 RGSL1 C3orf62 ADM5 PLCD4 HIF3A CA5A PCDHA8 CSTB MRPS31 VIT VSIR HOPX ACKR2 CYP26C1 BTBD19 STAB1 GPR151 API5
GAST LRRC73 AZU1 QRFP CLEC3A C1QTNF9 PPP1R3A CCDC9B CELF3 GCKR KIAA1191 ERFE GPR50 TNR GPR33 OTUD6A KLK11 AVPR2 SERPINA6 CXADR SLC28A2 STRIP2 UGT2B11 PCDHA3 SERPINB2
OR51I2 NLRP6 IL3RA TREML2 ITGB2 TNS4 RPP40 CERS1 SYCP2 ITGA11 ATG14 PRTN3 SLX1A EIF2S3B MORN5 ZNF564 BATF MROH5 SOX18 SPMAP2L CABCOCO1 KLHDC1 ZDHHC3 MYLK3 FGB
ECRG4 KRTAP5-11 SPNS3 SLC16A14 GRAP CCDC187 NPAP1 HRG CABP7 ADAMTS1 C1QBP C2CD4A SLC3A2 FBXO21 GAS2L3 SLC16A13 AHCYL1 CHST9 SLC33A2 ZNF430 NWD1 PROZ ALOX5AP RIT1 DDX56
KLK3 OR9Q1 CSF1R VDAC3 MS4A4E MUC13 CDK5R2 FAM187B POTEJ MROH2A GTF2H2C WWC3 HEATR9 PTPMT1 STIP1 TTC36 BEND5 S100A11 PAPOLB IL33 CPA5 MZT2A HSPB9 CHAT TMEM255A
NR3C2 WIPI1 WIPI2 SLC38A1 PIP PTTG2 ITGAL ADAD2 PTPN7 LOC124906010 SPMAP2 APPL1 VWC2L ACVR1C MFAP4 RPL3 DLX2 CPB1 SLC18A1 CDKN2A MAMLD1 PARP2 SMARCA5 SIKE1 LCNL1
TMEM229A SGMS2 MAGEA1 XPNPEP2 PNLIPRP1 NOXRED1 PIGS SLC7A4 CEBPA ISL1 HEY1 TNFRSF14 ARR3 AKR7L CALB1 OAS2 THBS4 PGBDF NAT2 SCAND3 ANO7 SLC16A12 TRIM10 AMIGO3 LCT
BIRC3 MAB21L1 ZNF177 PHACTR3 CERS4 PECAM1 TPRX1 DTYMK IGFBP1 MYADML2 FAM153A C1QTNF9B
